ULK2 knockdown 96h MCF7
Homo sapiens, Enrichr library L1000 Kinase and GPCR Perturbations

Set type: genes differentially expressed after knockdown, knockout, mutation or overexpression of the named gene
Resource: https://clue.io/

Up-regulated or higher (300):
LRRTM2, NOL12, KCNE1, APOC4, EIF2B5, TREH, GOT1, CD84, NR3C1, ZNF280B, ACTL7B, MAML3, RORA, MTNAP1, CCDC90B, PROX1, COPS3, ZC3H7B, COQ8B, COQ8A, GSTM5, PI4K2A, KCNJ10, AKAP13, NUDT13,
SEMA3D, GP1BB, CBR1, NCOR1, PCDHGA11, CDH20, WDR44, ZHX3, TTTY14, LCN1, DCLK2, CLDN14, PGK2, AGTR1, TAF7L, SUPT20H, SEC23B, DYNLT3, CEP152, LOC440792, HOXB9, SLC26A1, VANGL1, CGREF1, RPIA,
FBXW2, ZNF780B, ZNF205-AS1, RAD21L1, LGALS13, UAP1, HTATSF1, CRYBG2, XPNPEP3, GPR68, GFOD1, FETUB, IL3, RGS1, PDHX, HOXA5, DDX49, ZNF343, FOSL2, TSPAN15, P2RX3, NR5A1, LGI2, KRTAP2-4, KLHL35,
MRNIP, PGM5, OPN1SW, APEX2, CPSF1, LRIT1, PAQR6, PPARA, PNMT, RAI1, HOXA6, RTCA, SLC13A1, MACF1, TOGARAM1, STN1, IGSF9B, PLA2R1, RPL23AP7, LOC647070, RAB2A, ADARB2, ZBTB33, SLC18A3, SLC6A7,
LOC220077, PPP6R2, FPGT, KAT2A, EPB41L4A-DT, CENPO, MPIG6B, EIF3M, ELAC1, KIR3DS1, TLE6, IRGC, ETV2, PRKCG, FOXD3, TIAM2, CADM4, MED16, CHRM3, SETD1A, ASH1L, GSC2, NOVA2, H1-1, USP2,
SLC6A2, PLEKHG3, IZUMO4, RFX1, USP53, CYTIP, GNAI1, SETD5, SLC5A12, EMX1, CCDC70, RS1, CCL25, NFE2L2, HSPA9, SOX1, AKAP4, BMP6, ZNF839, TTLL7, CLDN18, MYRF, KCNQ4, ZNF440, DOCK6,
HES2, KCNH1, DUX4L8, LOC100507424, ASAH1, MAU2, FAM215A, PGAP2, CHRNA4, GOLGA6A, FBXW7, FAM186A, H4C7, ACTL7A, ICAM3, MYLK3, TNP2, HERPUD1, SOCS7, HEATR6, ITIH4, MOSPD2, MAGEB3, CER1, RPS2P45,
NBR2, XYLB, EPM2A, NT5M, H2AP, HSD17B6, PALM, MROH9, RND3, SLC38A1, TNFRSF14, NOP16, ADAM28, TSC22D3, SLC25A38, KPNA2, ZBTB7B, GPER1, AIPL1, ESRRG, POM121L2, HS3ST3B1, PHF21A, ZBTB14, KLF6,
C22orf31, UTP14A, GUCA1A, MPC2, GNRH2, MGAT5, GALR2, TOMM22, MCOLN1, SAP30L, GATA1, RPS3A, THAP3, IGF2-AS, LINC00260, IQCK, SGSM3, B9D2, H2AC18, LOC100131532, GPR135, DPY19L1P1, LOC100130354, GUCY2F, UBC,
ZPR1P1, THRA, INTS3, PCDHA5, SCNN1D, IFT74, ADRA2C, MCHR1, PIP5K1B, CCZ1, MARK2, NPRL3, SEPTIN6, ZNRF4, OR2F1, RASAL2, ADAMTSL2, SSTR5, FGF8, RXYLT1, NOP14-AS1, SCIN, CCNA1, CSF2RA, KMT2D,
BEST1, TEX11, BCORL1, VEZT, MRTFA, FSCN2, LRCH1, NPR1, CPT1A, C19orf73, CTAG2, SLC38A12, CEP164, YIPF2, POLR3G, NOS1, FZD4, FOXD2, APOO, RPL23AP32, RFXAP, CCAR2, QSER1, ACP1, EEIG1,
SMIM14, ACACB, ZNF35, SLC25A17, SMR3A, PLA2G1B, SGCB, FAM86C1P, RPL7, SERPINH1, PLEKHA8P1, SRM, SLC22A2, PPY2P, KCNK5, ZMAT5, FNDC11, DNAJC12, SUSD6, BPY2, VPREB1, MT4, KRT19P2, CA5BP1, DRG1

Down-regulated or lower (300):
ADAM20, ADAM5, ADAP1, ADGRA2, ADH5, ADRA1A, ADRB3, ADRM1, AFF2, AGFG1, ALDOAP2, ALDOC, AMBRA1, AMELY, AMPD3, ANKRD34C, AOX1, AP1S1, ARHGAP28, ARHGEF2, ARID3B, ASCL1, ASH2L, ATG10, ATG9A,
ATN1, ATRAID, B3GNT3, BAZ2A, BHLHE40, BMP15, BPNT1, BTN2A3P, BTNL3, C13ORF41, C1R, C4BPA, C6orf15, C8B, CAMK1G, CANT1, CAPN10, CARS1, CCDC28B, CCNT2, CD151, CDH8, CDKN2B, CDX4, CELA3A,
CEMIP2, CENPB, CENPF, CEP85, CFAP74, CHAT, CHD1L, CHMP4A, CHRD, CHRNB3, CISD1, CLSTN2, CNN2, CNOT2, CPNE6, CPS1-IT1, CRISP1, CRTC1, CRYBA1, CTNNAL1, CTSG, CYP2B7P, CYP2C9, DEFB126, DLK2,
EFS, ELF4, EPPIN, F10, F2RL3, FBL, FEN1, FGF2, FGF5, FHL3, FKRP, FLJ11710, FNDC4, FOXE3, G6PC2, GABPA, GABRA5, GAD2, GAS8-AS1, GDF3, GLP1R, GNL1, GNL3LP1, GP6, GPATCH3,
GRIK5, GRIN2B, GSN-AS1, HCRTR2, HERC3, HGH1, HMGXB3, HNRNPUL2, HTR6, HYDIN, IBA57, IFNA10, IFNA14, IFNA4, IFNA7, IGHG1, IGLL1, IL2, IL4, IMPG2, INPP1, INPP5E, ISCA1, ITGB1BP2, JAKMIP2,
KCNJ9, KCNQ1DN, KLC2, KPNA3, KRAS, KRT13, KRT17, KRT8P12, L1CAM, LAG3, LCMT2, LINC00574, LOC100131510, LOC100508797, LOC155060, LOC441601, LOC51145, LOC79999, LPCAT3, LRRC41, LRRFIP2, MAFK, MAGT1, MAP3K8, MAP4K2,
MAP4K5, MAP7D1, MCM3AP, MICALL2, MLEC, MORC3, MPHOSPH9, MPP3, MS4A5, MTERF4, MYO1C, MYO3A, N4BP2L2-IT2, NDUFA10, NDUFA3, NDUFS2, NECTIN3, NEUROD4, NF1, NIN, NIT2, NOTCH3, NOX3, NPAT, NPFFR1,
NUP85, NXPH3, NYNRIN, OR10J1, OR12D3, OR1A1, OR5I1, OR6A2, OSBP2, OTUB1, P2RX6, PADI3, PDE1C, PDE9A, PDIA4, PDZD7, PGRMC1, PITX3, PLSCR1, PNLIP, PNN, POU6F1, PPP1R14D, PPP1R16B, PRKACG,
PRO2012, PRSS1, PSMC2, PSMC3, PSMC4, PSME1, PSMG2, PTGS2, RAB11FIP3, RAB4B, RAC1, RBM28, RBM6, RDH8, REG1CP, REM1, RFX3, RHOBTB2, RNF41, RPL13, RPL13A, RPL23, RPL3, RPL7A, RPL9,
RPLP0, RPS10, RPS24, RPS29, RPS6KA4, RPSA, RTF2, S1PR2, SART1, SCG5, SEMA3C, SETD4, SHMT2, SHPK, SIRPG, SIT1, SLC11A2, SLC17A4, SLC1A6, SLC25A40, SLC66A3, SMIM2, SMYD5, SNED1, SNRNP27,
SOCS3, SORBS3, SOS2, SRC, SRD5A1, SRGAP3, SSH1, STAT5B, STK38, SUPT6H, TAAR2, TAAR3P, TAS2R4, TBC1D17, TBR1, TEX10, TFEB, THRB, TM7SF3, TMED10, TMEM109, TMSB15A, TNFRSF11A, TPI1, TPR,
TRABD, TRAF2, TRAV8-3, TRMT13, TSPY1, TTBK2, TUBA8, TUBGCP5, UBL4A, UNC50, USP39, USP49, UTP3, UTY, VIPR2, WDR43, WNT10B, ZIC4, ZIM2, ZMYM2, ZMYM4, ZNF154, ZNF197, ZNF277, ZNF507
